14d NFT
Rattus norvegicus, Enrichr library TG GATES 2020

Set type: genes differentially expressed in rat or human cells and tissues after a compound
Resource: https://toxico.nibiohn.go.jp/english/

Genes (40):
Brd10, C11h21orf91, Ccdc77, Cep295, Col1a2, Csnk2a2, Ctps2, Cxcl13, Cyfip2, Dab1, Eri2, F2r, Fdx2, Gad1, Gldc, Gpt, Gpx2, Hycc2, Ifitm3, Lgals1, LOC100909928, LOC102550246, LOC501038, Lsp1, Ltc4s,
Mbnl2, MUP8, Nqo1, Plaat3, Plekhh1, Prlr, Pspc1, Sbf1, Sez6, Spin2b, Srd5a1, St6galnac4, Tgif1, Tmem176a, Tsc22d3
